CPC012 MCF7 24H-BRD-K63175663-10.0
Homo sapiens, Enrichr library LINCS L1000 Chem Pert

Set type: genes differentially expressed after treatment with a drug or compound
Resource: https://clue.io/

Up-regulated or higher (86):
- CTBS (chitobiase)
- PTK2B (protein tyrosine kinase 2 beta)
- AIRE (autoimmune regulator)
- XK (X-linked Kx blood group antigen, Kell and VPS13A binding protein)
- PROS1 (protein S)
- ESR1 (estrogen receptor 1)
- KCND3 (potassium voltage-gated channel subfamily D member 3)
- ADA (adenosine deaminase)
- RNF34 (ring finger protein 34)
- EIF4E (eukaryotic translation initiation factor 4E)
- ZXDC (ZXD family zinc finger C)
- NCKAP1 (NCK associated protein 1)
- USP14 (ubiquitin specific peptidase 14)
- NPR2 (natriuretic peptide receptor 2)
- TERF1 (telomeric repeat binding factor 1)
- BMP15 (bone morphogenetic protein 15)
- IL21R (interleukin 21 receptor)
- CLU (clusterin)
- ARHGEF10 (Rho guanine nucleotide exchange factor 10)
- NTS (neurotensin)
- KCNF1 (potassium voltage-gated channel modifier subfamily F member 1)
- APEH (acylaminoacyl-peptide hydrolase)
- OGFOD1 (2-oxoglutarate and iron dependent oxygenase domain containing 1)
- ENSA (endosulfine alpha)
- ACKR4 (atypical chemokine receptor 4)
- SPDL1 (spindle apparatus coiled-coil protein 1)
- AKR1C3 (aldo-keto reductase family 1 member C3)
- PKP3 (plakophilin 3)
- AGRN (agrin)
- GOLGB1 (golgin B1)
- CD40 (CD40 molecule)
- PPP2R3B (protein phosphatase 2 regulatory subunit B''beta)
- APOA1 (apolipoprotein A1)
- GFAP (glial fibrillary acidic protein)
- THY1 (Thy-1 cell surface antigen)
- LOC100170939
- CLCNKB (chloride voltage-gated channel Kb)
- UTP25 (UTP25 small subunit processome component)
- PSTPIP2 (proline-serine-threonine phosphatase interacting protein 2)
- MIA2 (MIA SH3 domain ER export factor 2)
- FAM149B1 (family with sequence similarity 149 member B1)
- NOC2L (NOC2 like nucleolar associated transcriptional repressor)
- ADAR (adenosine deaminase RNA specific)
- INVS (inversin)
- CPD (carboxypeptidase D)
- SNHG20 (small nucleolar RNA host gene 20)
- CACNA1I (calcium voltage-gated channel subunit alpha1 I)
- GPRASP3 (G protein-coupled receptor associated sorting protein family member 3)
- COPZ1 (coat protein complex I subunit zeta 1)
- CEP68 (centrosomal protein 68)
- HTR3A (5-hydroxytryptamine receptor 3A)
- IL16 (interleukin 16)
- EDEM3 (ER degradation enhancing alpha-mannosidase like protein 3)
- CROCCP3 (CROCC pseudogene 3)
- DR1 (down-regulator of transcription 1)
- CPNE6 (copine 6)
- OTOF (otoferlin)
- PPP2R5D (protein phosphatase 2 regulatory subunit B'delta)
- BTD (biotinidase)
- ALG12 (ALG12 alpha-1,6-mannosyltransferase)
- FAM50A (family with sequence similarity 50 member A)
- UMPS (uridine monophosphate synthetase)
- LAMA1 (laminin subunit alpha 1)
- RPAP1 (RNA polymerase II associated protein 1)
- CCDC144A (coiled-coil domain containing 144A)
- MMP1 (matrix metallopeptidase 1)
- ATP6V0E1 (ATPase H+ transporting V0 subunit e1)
- HESX1 (HESX homeobox 1)
- SYNGR3 (synaptogyrin 3)
- METTL4 (methyltransferase 4, N6-adenosine)
- DKFZP434C153
- CYP2R1 (cytochrome P450 family 2 subfamily R member 1)
- DDX31 (DEAD-box helicase 31)
- KLK10 (kallikrein related peptidase 10)
- ARF6 (ARF GTPase 6)
- GPC1 (glypican 1)
- GSTM1 (glutathione S-transferase mu 1)
- ZNF492 (zinc finger protein 492)
- PODNL1 (podocan like 1)
- ADRA1A (adrenoceptor alpha 1A)
- ATP6V0A1 (ATPase H+ transporting V0 subunit a1)
- IDS (iduronate 2-sulfatase)
- ATP11B (ATPase phospholipid transporting 11B (putative))
- PRPF18 (pre-mRNA processing factor 18)
- FBXO24 (F-box protein 24)
- NEMP1 (nuclear envelope integral membrane protein 1)

Down-regulated or lower (69):
HARS1, RHOV, SATB1, CALR, CALML3, EXOSC1, CTNNA1, MNAT1, ARRB2, CDKN1A, ATP2C1, CES3, MYDGF, KAT6A, ZNF862, CYP1A1, GTF3C2, BLK, TIMM17B, DHRS12, CDK16, ACTB, ATP6V0E1, EED, ADRB2,
ALDH3B1, CNOT4, COPB2, MYL9, CALM1, SQOR, WIPF2, CLEC5A, SYPL1, PLA2G4A, PIP4K2B, IPO13, RPS6, DUSP3, TOPBP1, LSR, STAT5B, CADM4, GAR1, ANAPC5, DCAKD, ADAM5, AMD1, RBM15B, ATP8B4,
ABCD1, DHX9, PLEKHJ1, CALCRL, NT5DC2, GDPD5, PSME2, CSGALNACT2, FZD7, AGK, BABAM2, ACOX1, JMJD6, DECR1, ALG8, TPD52L2, KNG1, EGFR, TCERG1
